Organism: Homo sapiens
Source: Harmonizome dataset NIBR DRUG-seq U2OS MoA Box Gene Expression Profiles
Set type: drug perturbation
Association: gene-drug perturbation associations by differential expression of gene following drug perturbation
Measurement: gene expression by RNA-seq

Increased expression (3):
- RPS10 (ribosomal protein S10)
- RPS29 (ribosomal protein S29)
- MGST2 (microsomal glutathione S-transferase 2)

Decreased expression (1):
ACTN4

Gene set: CB-82-BV25_0.1uM
Dose=0.1uM, [4-(2-Acetylamino-2-{1-[2-carbamoyl-1-(3-naphthalen-1-yl-propylcarbamoyl)-ethylcarbamoyl]-cyclohexylcarbamoyl}-ethyl)-benzyl]-phosphonic acid, Grb2 SH2 Domain Inhibitors targeting GRB2, PTK2B, PTK2, PTK6, PTK7 (Novartis, 10699955)
Link: https://pubchem.ncbi.nlm.nih.gov/compound/10699955
